Gene list: estradiol_human_endometrial cancer cells_GSE56946_ligand:219
Species: Homo sapiens
Database: Enrichr library Ligand Perturbations from GEO
Study: GSE56946
Set type: genes differentially expressed after treatment with a ligand
Resource: http://www.ncbi.nlm.nih.gov/geo/

Up-regulated or higher (369):
SAMD11, SNORA78, FDXR, EXOSC9, MAGEA12, PSMB6, ATP6V0C, TUBA1B, PHOX2A, TRIP6, BTBD6, SRSF3, WDR1, SLC25A4, MRPL32, RPS14, MYPOP, SRP14, SF3B5, FLJ22184, APRT, HS6ST1, POLR3H, ITPA, UBB,
CASKIN1, SRF, SNHG15, CIRBP, COA4, PSME2, SNHG12, CBX3, HSD17B2, MT1L, PKN2, LRFN4, PHLDA2, PTH2, PSMB1, GALR3, POTEE, GTF3C6, C19orf48P, DRD4, GCSH, PLAAT3, GSTM3, PUS1, CDC42EP5,
NAA38, SLC25A5, CKB, TRIM16L, DDX28, RPS15A, FASTK, INAFM1, IER2, COX6A2, NIFK, PMPCB, EBNA1BP2, IER5, NOP56, PSMB5, CALM2, ID3, EMC7, EEF1B2, NDUFA8, GPR153, SRPRB, TACSTD2, EIF4A3,
DAP3, GADD45B, POMGNT2, MANF, IMP3, PSMC1, TPD52L1, PPIF, DHCR7, EMG1, GNG11, RPL11, CACNA1I, LBX1, VHL, IER5L, SRSF2, PAGR1, DDX39A, OVCA2, NDUFC2, TNFAIP2, RAB35, CCZ1B, ELOC,
MT1H, NXT1, MCM7, METTL1, SREBF1, RNF126, NEUROG3, DDX5, ELFN1, TPM4, CHST14, CASC3, S100A6, AUP1, COPS3, TMEM184B, ARF4, ASNS, MT1G, LIG1, ARPC1B, TADA3, ALDOA, POTEF, KLF16,
BMP8B, U2AF1, MRPS18B, ECI1, SQSTM1, CRHR2, HGS, PLK2, FOXQ1, TOMM22, JUND, ACTG1, MRTO4, RPS15, PRR7, MRPS18C, NMB, CHPF2, OCIAD1, MRPL54, CCT2, WDR6, BCAM, NME2, MAGEA2B,
H3-5, PHPT1, CRELD2, MEX3D, CDC45, PIM3, ANAPC16, MYH9, OCIAD2, SERTAD1, DTYMK, GAR1, ATP5IF1, SNHG1, TSPAN1, FUT6, SURF2, DNAJC9, SMN1, MFN2, ATP6V0B, ACO2, COMTD1, PEBP1, PRDX4,
BRIX1, EIF1, EDN2, RANBP1, MAFG, RNF7, MT1B, BAALC, ARPC3, PTS, NFE2L1, RPS12, VASN, NDUFC1, CEBPD, CCN1, MAP3K14, H3-4, MRPL46, C1orf122, CCDC86, COX7C, EIF6, TIMM8B, EIF3B,
NDUFB2, B3GALT6, COTL1, LOC100505502, TMEM208, LCE5A, LOC644936, SLC25A3, PSMG3, HYAL2, EMP1, EN2, EIF3D, DSTN, C1QBP, MRPL24, MT1X, ABRACL, ENTR1, MRPL47, TUBA1A, RARS1, TMED3, EEF1D, SCHIP1,
ARHGAP33, ANXA1, CYB5R3, FHL2, PRR5, NELFE, ACTB, PSAT1, CAVIN1, GDF15, NDUFA9, WDR45B, MYL6, TBCA, TMX1, COX7A2, MCM5, MRPL58, RAB5IF, MCM3, TPM1, NDUFB4, DUS1L, RWDD1, POP4,
TMEM18, SLC48A1, DOK7, NME1, COX4I1, CEBPA, UROD, RAB34, SYCE1L, ATP5MK, UCN2, KRT10, ANAPC11, SLC7A5, BIRC5, SRXN1, PARD6G, PSMB3, MAT2A, ALG5, TMSB4X, UBA52, KMT2C, SRSF6, TNFAIP1,
GRIN2D, DBI, HMBS, DHRS3, HCN4, DNM1P35, ACTC1, RPL26, HNRNPDL, MRPL20, POLR2E, SNRPC, GPX1, MT1A, TIMM13, MARS1, ENO1, C19orf73, BAG1, FAM193B, ZFYVE27, PWP1, EPB41L4A-AS1, HES7, RPS27A,
TNFRSF12A, UBC, UTS2R, LOC100130331, DCUN1D5, MED4, TOR3A, CWC15, GGCT, CDCA5, KRT8, EMC8, MYL12A, MT2A, TIMELESS, BEX3, ANXA3, EPOP, MCM2, CCDC97, FTH1, FUS, PRDX5, POLDIP2, NOP16,
PUF60, ZNF593, FKBP3, DLGAP3, TK1, TUBB6, SPPL2B, ID1, ODC1, ADM, UQCR10, DYNLL2, TSPAN10, PRAG1, DUSP23, RBM3, LCE1D, QPRT, MRPL22, EEF2, MT1F, NPM1, DDX47, PHB2, MRPL13,
ZZEF1, NSUN5, BRD2, TMEM158, RPL37, IMPA2, TUBA1C, NDUFB9, TXNDC17, TPT1, ALYREF, VDAC2, AMOTL2, ZNF579, SOX8, NEDD8, NDUFA11, SRSF7, ELAC2

Down-regulated or lower (231):
CCT4, RPL28, PTMA, FAM89B, RPA1, FAM162A, MRPS34, REPIN1, GAS5, METRNL, MPST, RPS25, UQCRH, SLC25A1, SSR4, RPSAP52, LTA4H, SPAG5, RPS4X, GPC1, TCF3, HNRNPC, RPLP2, IFITM3, CDK2AP1,
TMEM141, ADRA2C, ELOB, NOL3, RPS11, CMC2, PCBD1, DNAJA1, DDT, AP3D1, SCUBE2, PGK1, SNORA7A, CDKN2C, DDIT4, FANCG, HSP90AA1, HMGN2, C19orf33, MDK, MZT2B, ARL6IP1, XYLT2, FAU, SNHG5,
RPL10, SELENOW, HMGB3, DYNLL1, PPP1R35, LDHA, EIF4A2, CKS1B, SMR3B, PIMREG, RPS3A, BRI3, ECHS1, MRPS24, IFITM1, ILF2, CDKN1C, HSPE1, RTRAF, RPS2, TMEM14C, NACA2, RPS16, PMP22, ALDOC,
RPL3, RPS8, HSPB1, RPS5, HMGN2P46, GTF3A, TROAP, CD63, SAP30, RPL36, CSRP2, RPL41, H2AX, F12, SOD1, TFRC, SELENOK, PDIA4, CUTA, RPS21, RPLP0P2, HSPA8, BANP, IGFBP2, NCAPD2,
LDHB, RPS17, TOMM7, KIF2C, RPS26, RPS20, H4C3, FKBP10, RPS28, CTDSP2, UQCC3, RPL24, RPS23, ATP5PD, SNRNP200, HLA-F-AS1, NDRG1, H4C2, RPL8, RPL14, CKS2, CEP131, ISCA2, RPL13AP3, EIF3C,
MRPL18, KPNA2, AHSA1, MRPL51, ATP5PB, SLC16A3, PFKP, SORL1, RPS29, RHOA, RPL12, TPI1P2, PPDPF, LAMP1, TRADD, ATP6V1F, VAMP8, UBALD2, COASY, FSTL1, NPM3, RPS27, CDH1, RPL13, KRT19,
RPL39, RPL27, TMEM121, HOMER3, RPS19, SAT2, ATP5MC2, NCOR2, FADS2, SLC2A14, RPL30, PPIA, CCNI, HMGB2, DYNC1H1, PTTG1, ARPC2, MARCKS, EDARADD, TSEN34, GRN, RPL32, COX8A, NDUFS7, PACSIN1,
CCT5, SDF2L1, DROSHA, ATP5F1A, RPL23AP7, GAPDH, PNRC1, RPL17, RPL10L, PGM1, HNRNPA1L2, GPI, RPL27A, HNRNPM, LZTS2, MIF, VIM, STMN1, PODXL, H4C13, RPL19P12, TRMT5, CEACAM21, RPLP0, SRGAP2,
RPL38, PPIAP30, GAPDHP62, HS2ST1, TPI1, DDAH2, USP39, NHSL3, RPL19, PABPC1, EIF4G2, RPL35A, SMCO4, SPINT2, MKNK2, RPL23A, RAD54L, COXFA4, LAGE3, RPL22L1, COPB2, RPL13A, PARP1, KRT18, MRPS6,
IFITM2, RGS10, CENPF, MRPL34, RPS18, SLC2A4RG
